# CPC018 SKB 24H-fluspirilen-10.0

Organism: Homo sapiens
Source: Enrichr library LINCS L1000 Chem Pert
Set type: genes differentially expressed after treatment with a drug or compound
Resource: https://clue.io/

Up-regulated or higher (60):
- PPP1R14B (protein phosphatase 1 regulatory inhibitor subunit 14B)
- NOTCH1 (notch receptor 1)
- TPP1 (tripeptidyl peptidase 1)
- FOXJ3 (forkhead box J3)
- GMNN (geminin DNA replication inhibitor)
- ERG (ETS transcription factor ERG)
- GRIN1 (glutamate ionotropic receptor NMDA type subunit 1)
- AKR1B1 (aldo-keto reductase family 1 member B)
- WNT7A (Wnt family member 7A)
- NUFIP1 (nuclear FMR1 interacting protein 1)
- CLN5 (CLN5 lysosomal BMP synthase)
- APBA3 (amyloid beta precursor protein binding family A member 3)
- PBX1 (PBX homeobox 1)
- PKLR (pyruvate kinase L/R)
- CCHCR1 (coiled-coil alpha-helical rod protein 1)
- GNPAT (glyceronephosphate O-acyltransferase)
- WASHC4 (WASH complex subunit 4)
- VPS72 (vacuolar protein sorting 72 homolog)
- C6orf47 (chromosome 6 open reading frame 47)
- ATXN2L (ataxin 2 like)
- KAT8 (lysine acetyltransferase 8)
- CAPG (capping actin protein, gelsolin like)
- BIRC5 (baculoviral IAP repeat containing 5)
- CEP57 (centrosomal protein 57)
- ANKRD26 (ankyrin repeat domain 26)
- DMP1 (dentin matrix acidic phosphoprotein 1)
- RASGRP2 (RAS guanyl releasing protein 2)
- TWF2 (twinfilin actin binding protein 2)
- APOE (apolipoprotein E)
- ZZEF1 (zinc finger ZZ-type and EF-hand domain containing 1)
- MIF (macrophage migration inhibitory factor)
- CMC2 (C-X9-C motif containing 2)
- CASP6 (caspase 6)
- WSB2 (WD repeat and SOCS box containing 2)
- CAST (calpastatin)
- CCDC15 (coiled-coil domain containing 15)
- HNRNPA3 (heterogeneous nuclear ribonucleoprotein A3)
- AK2 (adenylate kinase 2)
- TXNRD1 (thioredoxin reductase 1)
- RERE (arginine-glutamic acid dipeptide repeats)
- ENDOU (endonuclease, poly(U) specific)
- THY1 (Thy-1 cell surface antigen)
- ARHGEF6 (Rac/Cdc42 guanine nucleotide exchange factor 6)
- FFAR2 (free fatty acid receptor 2)
- PMEPA1 (prostate transmembrane protein, androgen induced 1)
- ZNRF4 (zinc and ring finger 4)
- P3H2 (prolyl 3-hydroxylase 2)
- XRCC4 (X-ray repair cross complementing 4)
- CDC40 (cell division cycle 40)
- AICDA (activation induced cytidine deaminase)
- ZZZ3 (zinc finger ZZ-type containing 3)
- DSG2 (desmoglein 2)
- JPT2 (Jupiter microtubule associated homolog 2)
- FUBP1 (far upstream element binding protein 1)
- MTCL1 (microtubule crosslinking factor 1)
- APEX1 (apurinic/apyrimidinic endodeoxyribonuclease 1)
- SOX11 (SRY-box transcription factor 11)
- PDE4DIP (phosphodiesterase 4D interacting protein)
- COL1A1 (collagen type I alpha 1 chain)
- ZNF93 (zinc finger protein 93)

Down-regulated or lower (80):
- AASS (aminoadipate-semialdehyde synthase)
- ABCC5 (ATP binding cassette subfamily C member 5)
- ABCC8 (ATP binding cassette subfamily C member 8)
- ADAP2 (ArfGAP with dual PH domains 2)
- AKAP8L (A-kinase anchoring protein 8 like)
- AKT3 (AKT serine/threonine kinase 3)
- ALAS1 (5'-aminolevulinate synthase 1)
- ANKRD12 (ankyrin repeat domain 12)
- APEH (acylaminoacyl-peptide hydrolase)
- APRT (adenine phosphoribosyltransferase)
- ARID1A (AT-rich interaction domain 1A)
- ARPP19 (cAMP regulated phosphoprotein 19)
- ASMT (acetylserotonin O-methyltransferase)
- ATF4 (activating transcription factor 4)
- ATG3 (autophagy related 3)
- ATP5MJ (ATP synthase membrane subunit j)
- ATXN3L (ataxin 3 like)
- ATXN7L1 (ataxin 7 like 1)
- BABAM2 (BRISC and BRCA1 A complex member 2)
- BCLAF1 (BCL2 associated transcription factor 1)
- C1QBP (complement C1q binding protein)
- CACNA1I (calcium voltage-gated channel subunit alpha1 I)
- CACNB1 (calcium voltage-gated channel auxiliary subunit beta 1)
- CACNG4 (calcium voltage-gated channel auxiliary subunit gamma 4)
- CALHM2 (calcium homeostasis modulator family member 2)
- CALM1 (calmodulin 1)
- CD55 (CD55 molecule (Cromer blood group))
- CD81 (CD81 molecule)
- CDC42 (cell division cycle 42)
- CHIC2 (cysteine rich hydrophobic domain 2)
- CLN3 (CLN3 lysosomal/endosomal transmembrane protein, battenin)
- COG2 (component of oligomeric golgi complex 2)
- CYTH1 (cytohesin 1)
- DECR2 (2,4-dienoyl-CoA reductase 2)
- DNAJC22 (DnaJ heat shock protein family (Hsp40) member C22)
- DNTTIP2 (deoxynucleotidyltransferase terminal interacting protein 2)
- DPF2 (double PHD fingers 2)
- EDEM1 (ER degradation enhancing alpha-mannosidase like protein 1)
- EEF1D (eukaryotic translation elongation factor 1 delta)
- EIF4B (eukaryotic translation initiation factor 4B)
- EP300 (EP300 lysine acetyltransferase)
- ERAP1 (endoplasmic reticulum aminopeptidase 1)
- GM2A (ganglioside GM2 activator)
- GNPDA1 (glucosamine-6-phosphate deaminase 1)
- H3C11 (H3 clustered histone 11)
- IFT122 (intraflagellar transport 122)
- INPP4A (inositol polyphosphate-4-phosphatase type I A)
- ITGB3 (integrin subunit beta 3)
- KCNK1 (potassium two pore domain channel subfamily K member 1)
- LAX1 (lymphocyte transmembrane adaptor 1)
- LINC01565 (long independently transcribed non-coding RNA 1565)
- LYN (LYN proto-oncogene, Src family tyrosine kinase)
- NFATC4 (nuclear factor of activated T cells 4)
- NR2F6 (nuclear receptor subfamily 2 group F member 6)
- NUCB2 (nucleobindin 2)
- NUP133 (nucleoporin 133)
- NUP210 (nucleoporin 210)
- ODAD2 (outer dynein arm docking complex subunit 2)
- OGT (O-linked N-acetylglucosamine (GlcNAc) transferase)
- PAGR1 (PAXIP1 associated glutamate rich protein 1)
- PCCB (propionyl-CoA carboxylase subunit beta)
- PGRMC1 (progesterone receptor membrane component 1)
- PLVAP (plasmalemma vesicle associated protein)
- PMPCA (peptidase, mitochondrial processing subunit alpha)
- PNLIPRP2 (pancreatic lipase related protein 2 (gene/pseudogene))
- PPP1R13B (protein phosphatase 1 regulatory subunit 13B)
- PRKCB (protein kinase C beta)
- RARB (retinoic acid receptor beta)
- RFX5 (regulatory factor X5)
- SBSPON (somatomedin B and thrombospondin type 1 domain containing)
- SEC61A2 (SEC61 translocon subunit alpha 2)
- SLC38A6 (solute carrier family 38 member 6)
- SNTB2 (syntrophin beta 2)
- ST3GAL6 (ST3 beta-galactoside alpha-2,3-sialyltransferase 6)
- TJP1 (tight junction protein 1)
- ZMYM2 (zinc finger MYM-type containing 2)
- ZNF821 (zinc finger protein 821)
- ZNF83 (zinc finger protein 83)
- ZNF862 (zinc finger protein 862)
- ZNF91 (zinc finger protein 91)
